Gene set: BE-70-CU78_1uM
Species: Homo sapiens
Database: Harmonizome dataset NIBR DRUG-seq U2OS MoA Box Gene Expression Profiles
Description: Dose=1uM, 8-(2,1,3-Benzoxadiazol-5-yl)-1,7-naphthyridin-6-amine, Phosphodiesterase IV Inhibitors;TNF-alpha Release Inhibitors targeting PDE2A (Novartis, 21360934)
Link: https://pubchem.ncbi.nlm.nih.gov/compound/21360934
Set type: drug perturbation
Association: gene-drug perturbation associations by differential expression of gene following drug perturbation
Measurement: gene expression by RNA-seq

Increased expression (65):
- PTPMT1 (protein tyrosine phosphatase mitochondrial 1)
- SSR4 (signal sequence receptor subunit 4)
- RPS15 (ribosomal protein S15)
- RPL37A (ribosomal protein L37a)
- NDUFA9 (NADH:ubiquinone oxidoreductase subunit A9)
- ROMO1 (reactive oxygen species modulator 1)
- COX6B1 (cytochrome c oxidase subunit 6B1)
- TIMP1 (TIMP metallopeptidase inhibitor 1)
- NDUFA11 (NADH:ubiquinone oxidoreductase subunit A11)
- COX8A (cytochrome c oxidase subunit 8A)
- NDUFA3 (NADH:ubiquinone oxidoreductase subunit A3)
- PRDX5 (peroxiredoxin 5)
- SHISA5 (shisa family member 5)
- NDUFS7 (NADH:ubiquinone oxidoreductase core subunit S7)
- RPS27 (ribosomal protein S27)
- ECI1 (enoyl-CoA delta isomerase 1)
- NDUFB7 (NADH:ubiquinone oxidoreductase subunit B7)
- KRTAP3-1 (keratin associated protein 3-1)
- RPLP2 (ribosomal protein lateral stalk subunit P2)
- RPS14 (ribosomal protein S14)
- DPM3 (dolichyl-phosphate mannosyltransferase subunit 3, regulatory)
- POLR2F (RNA polymerase II, I and III subunit F)
- NT5C (5', 3'-nucleotidase, cytosolic)
- CST3 (cystatin C)
- NDUFB10 (NADH:ubiquinone oxidoreductase subunit B10)
- MYL6 (myosin light chain 6)
- NAPSA (napsin A aspartic peptidase)
- LSM7 (LSM7 homolog, U6 small nuclear RNA and mRNA degradation associated)
- ASL (argininosuccinate lyase)
- PAF1 (PAF1 component of Paf1/RNA polymerase II complex)
- COX5B (cytochrome c oxidase subunit 5B)
- UQCC3 (ubiquinol-cytochrome c reductase complex assembly factor 3)
- RPL18A (ribosomal protein L18a)
- RPL28 (ribosomal protein L28)
- S100A2 (S100 calcium binding protein A2)
- PIH1D1 (PIH1 domain containing 1)
- TMEM9 (transmembrane protein 9)
- VPS28 (VPS28 subunit of ESCRT-I)
- UPP1 (uridine phosphorylase 1)
- EIF5AL1 (eukaryotic translation initiation factor 5A like 1)
- IFITM3 (interferon induced transmembrane protein 3)
- HSD17B10 (hydroxysteroid 17-beta dehydrogenase 10)
- HDGF (heparin binding growth factor)
- PPDPF (pancreatic progenitor cell differentiation and proliferation factor)
- C19orf33 (chromosome 19 open reading frame 33)
- GADD45GIP1 (GADD45G interacting protein 1)
- RPL38 (ribosomal protein L38)
- PSMB6 (proteasome 20S subunit beta 6)
- S100A9 (S100 calcium binding protein A9)
- ZNF593 (zinc finger protein 593)
- RPL35A (ribosomal protein L35a)
- MTLN (mitoregulin)
- UBC (ubiquitin C)
- UBB (ubiquitin B)
- TIGD5 (tigger transposable element derived 5)
- MOGS (mannosyl-oligosaccharide glucosidase)
- NDUFA13 (NADH:ubiquinone oxidoreductase subunit A13)
- S100A6 (S100 calcium binding protein A6)
- RPL18 (ribosomal protein L18)
- HSPA8 (heat shock protein family A (Hsp70) member 8)
- MVP (major vault protein)
- CSKMT (citrate synthase lysine methyltransferase)
- ATOX1 (antioxidant 1 copper chaperone)
- FKBP2 (FKBP prolyl isomerase 2)
- HMGA1 (high mobility group AT-hook 1)

Decreased expression (183):
EIF1, CENPS-CORT, SND1, COPA, DROSHA, PGK1, RYK, MRFAP1L1, NHSL2, RNF11, EIF4G2, PRKRA, EEF1A1, ZBTB35, LRRC37B, ZXDB, EID1, MAGED1, MKRN2, RHOBTB3, DDX18, RAB9A, ELMO2, VAPA, PLCE1,
LOC102724023, VDAC1, CSNK1G3, ADIPOR1, MPC1, PTBP3, BNIP2, TMED10, YY1, IQCB1, CMPK1, COMMD7, OSBPL8, TRIAP1, CFH, ERH, TUBB6, CNIH1, PXMP2, MRFAP1, STAU1, VBP1, SRSF3, ZNF655, CNN3,
PGM1, MAP1B, MCM3, LIN52, VRK3, ATXN7L3B, PRAME, AVL9, ID1, FSTL1, SUDS3, CTTNBP2NL, BRD4, C1orf21, LDHD, EIF2B2, CTNNA1, PRDX3, DHRS2, CAV1, OCIAD1, P4HA2, LRP12, PRKCH, LIMCH1,
CCDC77, CWC27, TPM1, GNAS, TYMS, CCDC50, PITPNB, FEN1, ZC3H15, MOB3B, RPS6KB1, POLR1A, CDK6, RAB5IF, PSMC6, JPT2, APPBP2, SPARC, NDN, TCAIM, PFDN1, MIMS1, DUSP12, AMIGO2, RABEP1,
LDHB, CDC42, TAF9, KIF4A, RAN, NAP1L1, RAB3GAP1, FHL2, SEPTIN8, VLDLR, TANK, HIGD1A, GABARAPL2, AKIRIN2, CBFB, BAZ1B, YWHAQ, KAT2A, SRFBP1, YME1L1, LRRC49, TEX2, KCMF1, TNS1, SRSF9,
AFG3L2, MTPN, KDM1A, RFK, HMGN3, SF3A1, TMEM68, PRMT6, BCL9, THRB, IQCE, MAPK14, AFDN, UBTD2, TRMT10C, GPBP1, DYNC1LI1, PINK1, NBDY, TIPRL, SPAG9, ARL6IP1, SLC35D2, CHORDC1, DCP2,
AGO3, RPS8, B2M, PITHD1, SDHD, PGM2, SETD7, CLTC, HDAC1, ELOVL5, CYB5B, HERC1, TPI1, COMMD10, DERA, ZNF664, NAF1, CGREF1, EIF3J, MTCH1, CYCS, ATRX, PABPC4, BTN3A3, NCBP1,
SACS, DOCK7, PEX13, MAGEA1, AKR1B1, ACTR2, KIF20B, SMC4
